Organism: Homo sapiens
Source: Enrichr library LINCS L1000 Chem Pert
Set type: genes differentially expressed after treatment with a drug or compound
Resource: https://clue.io/

Up-regulated or higher (79):
- ATRX (ATRX chromatin remodeler)
- ABCA5 (ATP binding cassette subfamily A member 5)
- ADD3 (adducin 3)
- RAB11FIP2 (RAB11 family interacting protein 2)
- ZPBP (zona pellucida binding protein)
- ZRSR2 (zinc finger CCCH-type, RNA binding motif and serine/arginine rich 2)
- ATP1B1 (ATPase Na+/K+ transporting subunit beta 1)
- CDK6 (cyclin dependent kinase 6)
- ZYX (zyxin)
- NFX1 (nuclear transcription factor, X-box binding 1)
- ZNF839 (zinc finger protein 839)
- DIMT1 (DIM1 rRNA methyltransferase and ribosome maturation factor)
- AKAP13 (A-kinase anchoring protein 13)
- COPS8 (COP9 signalosome subunit 8)
- BAZ2A (bromodomain adjacent to zinc finger domain 2A)
- ARMC9 (armadillo repeat containing 9)
- BLK (BLK proto-oncogene, Src family tyrosine kinase)
- GPR88 (G protein-coupled receptor 88)
- ZSCAN12 (zinc finger and SCAN domain containing 12)
- CCL19 (C-C motif chemokine ligand 19)
- GABRA4 (gamma-aminobutyric acid type A receptor subunit alpha4)
- ITGB3 (integrin subunit beta 3)
- ZNF84 (zinc finger protein 84)
- NUDT21 (nudix hydrolase 21)
- PIP4K2C (phosphatidylinositol-5-phosphate 4-kinase type 2 gamma)
- ZZEF1 (zinc finger ZZ-type and EF-hand domain containing 1)
- C6orf62 (chromosome 6 open reading frame 62)
- ELK4 (ETS transcription factor ELK4)
- ATP9A (ATPase phospholipid transporting 9A)
- CSNK1A1 (casein kinase 1 alpha 1)
- ZNF148 (zinc finger protein 148)
- PROS1 (protein S)
- NRG1 (neuregulin 1)
- ZP2 (zona pellucida glycoprotein 2)
- ATP6V1E1 (ATPase H+ transporting V1 subunit E1)
- CA3 (carbonic anhydrase 3)
- DDX4 (DEAD-box helicase 4)
- CLEC4M (C-type lectin domain family 4 member M)
- CCDC25 (coiled-coil domain containing 25)
- DSP (desmoplakin)
- ZSCAN16 (zinc finger and SCAN domain containing 16)
- RASGRF1 (Ras protein specific guanine nucleotide releasing factor 1)
- CASKIN2 (CASK interacting protein 2)
- AQP1 (aquaporin 1 (Colton blood group))
- ZNF93 (zinc finger protein 93)
- KAZN (kazrin, periplakin interacting protein)
- ABCA6 (ATP binding cassette subfamily A member 6)
- BRAP (BRCA1 associated protein)
- CDC14B (cell division cycle 14B)
- ACO2 (aconitase 2)
- GPRASP3 (G protein-coupled receptor associated sorting protein family member 3)
- CLN3 (CLN3 lysosomal/endosomal transmembrane protein, battenin)
- ZNHIT1 (zinc finger HIT-type containing 1)
- ABHD2 (abhydrolase domain containing 2, acylglycerol lipase)
- CASP10 (caspase 10)
- APEH (acylaminoacyl-peptide hydrolase)
- CYP2A7 (cytochrome P450 family 2 subfamily A member 7)
- ZNRF4 (zinc and ring finger 4)
- EI24 (EI24 autophagy associated transmembrane protein)
- POLR1HASP (POLR1H antisense, pseudogene)
- CLCNKB (chloride voltage-gated channel Kb)
- ATP6V1D (ATPase H+ transporting V1 subunit D)
- ARHGAP35 (Rho GTPase activating protein 35)
- CAV2 (caveolin 2)
- CLN5 (CLN5 lysosomal BMP synthase)
- APOF (apolipoprotein F)
- DERA (deoxyribose-phosphate aldolase)
- PWP1 (PWP1 homolog, endonuclein)
- NOL3 (nucleolar protein 3)
- C1QB (complement C1q B chain)
- ITGB4 (integrin subunit beta 4)
- PAGR1 (PAXIP1 associated glutamate rich protein 1)
- CCHCR1 (coiled-coil alpha-helical rod protein 1)
- WFS1 (wolframin ER transmembrane glycoprotein)
- UTP25 (UTP25 small subunit processome component)
- ATXN7L1 (ataxin 7 like 1)
- NPR2 (natriuretic peptide receptor 2)
- AKR1C1 (aldo-keto reductase family 1 member C1)
- BPESC1 (blepharophimosis, epicanthus inversus and ptosis candidate 1)

Down-regulated or lower (63):
- AAK1 (AP2 associated kinase 1)
- CRIPT (CXXC repeat containing interactor of PDZ3 domain)
- RTN3 (reticulon 3)
- NAV2 (neuron navigator 2)
- KIAA0319L (KIAA0319 like)
- ID4 (inhibitor of DNA binding 4)
- PPFIBP2 (PPFIB scaffold protein 2)
- BHMT2 (betaine--homocysteine S-methyltransferase 2)
- DTX2 (deltex E3 ubiquitin ligase 2)
- EN1 (engrailed homeobox 1)
- RADX (RPA1 related single stranded DNA binding protein, X-linked)
- TCP10L3 (t-complex 10 like 3 (pseudogene))
- TALDO1 (transaldolase 1)
- PRNP (prion protein (Kanno blood group))
- CHRNA3 (cholinergic receptor nicotinic alpha 3 subunit)
- KCND3 (potassium voltage-gated channel subfamily D member 3)
- TBPL1 (TATA-box binding protein like 1)
- ECPAS (Ecm29 proteasome adaptor and scaffold)
- DDAH1 (dimethylarginine dimethylaminohydrolase 1)
- ADSS2 (adenylosuccinate synthase 2)
- ITPR1 (inositol 1,4,5-trisphosphate receptor type 1)
- CHD8 (chromodomain helicase DNA binding protein 8)
- MAB21L1 (mab-21 like 1)
- NABP1 (nucleic acid binding protein 1)
- PMEPA1 (prostate transmembrane protein, androgen induced 1)
- CNOT6 (CCR4-NOT transcription complex subunit 6)
- ZWILCH (zwilch kinetochore protein)
- CEP72 (centrosomal protein 72)
- CCDC91 (coiled-coil domain containing 91)
- AMFR (autocrine motility factor receptor)
- IFNA14 (interferon alpha 14)
- PTMA (prothymosin alpha)
- LST1 (leukocyte specific transcript 1)
- B4GALT7 (beta-1,4-galactosyltransferase 7)
- CORO1A (coronin 1A)
- TBC1D1 (TBC1 domain family member 1)
- HUNK (hormonally up-regulated Neu-associated kinase)
- BORCS6 (BLOC-1 related complex subunit 6)
- ZNF329 (zinc finger protein 329)
- DSN1 (DSN1 component of MIS12 kinetochore complex)
- MTCL1 (microtubule crosslinking factor 1)
- ARHGAP35 (Rho GTPase activating protein 35)
- INHBE (inhibin subunit beta E)
- HUS1 (HUS1 checkpoint clamp component)
- SH3BP5 (SH3 domain binding protein 5)
- KIR3DL1 (killer cell immunoglobulin like receptor, three Ig domains and long cytoplasmic tail 1)
- ATP6V0C (ATPase H+ transporting V0 subunit c)
- DBH (dopamine beta-hydroxylase)
- TCF12 (transcription factor 12)
- ERLIN1 (ER lipid raft associated 1)
- PTPN13 (protein tyrosine phosphatase non-receptor type 13)
- TCF3 (transcription factor 3)
- ADGRE5 (adhesion G protein-coupled receptor E5)
- NPAS2 (neuronal PAS domain protein 2)
- TANC2 (tetratricopeptide repeat, ankyrin repeat and coiled-coil containing 2)
- UBE3C (ubiquitin protein ligase E3C)
- EAF2 (ELL associated factor 2)
- PKP3 (plakophilin 3)
- HOMER2 (homer scaffold protein 2)
- IL22RA1 (interleukin 22 receptor subunit alpha 1)
- GPAA1 (glycosylphosphatidylinositol anchor attachment 1)
- ARHGAP33 (Rho GTPase activating protein 33)
- TRAPPC11 (trafficking protein particle complex subunit 11)

Gene set: CPC006 NCIH2073 6H-blebbistatin-40.0
